Gene list: TWIST2
Species: Homo sapiens
Database: Harmonizome dataset CM4AI KOLF21J CRISPRi Gene Perturbation Atlas
Description: twist family bHLH transcription factor 2. The protein encoded by this gene is a basic helix-loop-helix type transcription factor and shares similarity with Twist. This protein may inhibit osteoblast maturation and maintain cells in a preosteoblast phenotype during osteoblast development. This gene may be upregulated in certain cancers. Mutations in this gene cause focal facial dermal dysplasia 3, Setleis type. Two transcript variants encoding the same protein have been found. [provided by RefSeq, Apr 2014] (NCBI Entrez Gene Database, 117581)
Set type: gene perturbation
Association: gene-gene perturbation associations by differential expression of gene A following perturbation of gene B
Measurement: gene expression by RNA-seq

Increased expression (217):
AMBP, CD274, COLEC10, KLRK1, CELF3, PRICKLE4, BTC, PRSS41, PCDHB7, TMEM244, TMEM212, PLVAP, SYCP2, MAGEB1, CLDN9, VIT, TUBA3E, PCDHB13, PTPRH, OR2A25, ERAS, FAM153A, OR10A2, GJB5, C1orf141,
UMODL1, KCNE1, FABP12, SYCE3, TRPC5OS, BMP5, SLC39A12, ASGR2, B3GALT2, IGFL2, UNC45B, MUC5B, DSG3, PAX5, LYVE1, PLCH2, SIGLEC1, GRIA2, SSTR5, PECAM1, CHRNB4, LOC128125816, H1-6, SPI1, DNAAF1,
PKD2L1, TAF9B, SLC2A9, ABCC12, PROX2, SMPX, H3-5, FAM237B, TBXT, ZC3H11C, PRR20G, ADAMTSL4-AS2, H3-7, UBE2L5, VXN, RTL5, RTL9, ANKRD40CL, LY6K, TBX10, MS4A13, CCR3, AMY2A, KLRF2, SLAMF1,
MIP, IL6, SIM2, TMEM235, C7orf57, C7, BLNK, ZNF705D, GATA3, GATA2, MS4A3, MOV10L1, LRRC72, HAL, FGFBP1, ARHGAP15, UROC1, ITIH6, FUT6, CTAGE9, SCML4, RNASE12, CAMK2A, WFDC9, SULT2A1,
NPBWR1, RANBP3L, ENTPD8, FATE1, KCNK4, NPHS2, DBX2, OR13A1, SPATA32, TBPL2, ALAS2, PCDHGB5, PCDHGB1, CCL27, FOXE3, MS4A2, NKX6-2, CFB, GPR142, SERPINB2, PCDHAC2, IL25, FKBP1C, DRC1, GCNT7,
LGALS12, LYPD5, IL19, FSHR, SIGLEC15, CDH17, RETN, IP6K3, GPR65, CTSS, SLC38A3, FOXS1, LVRN, IL10RA, LRRC38, ATP6V0D2, PITX2, AMPD1, IRX1, RAB7B, TEX38, ANGPTL3, TGM4, PADI3, NR2F1,
ZPLD1, SLC51B, FAM9C, GAD2, PRDM1, GCSAML, CCDC83, CYP2C19, NLRP7, FCRL5, PANO1, C7orf25, DPYSL4, TNNC1, ZKSCAN8, SLC29A2, LOC122526780, SPACA9, GLRA3, DND1, DYDC1, CA7, LUC7L2, AGPAT3, UTP11,
CST3, AARS2, CABLES1, DNAJC24, TIMM8A, APC, RUMY3, LAPTM4B, SLC2A8, REEP5, GNG11, FOXO3, BCO2, FARSB, MBLAC2, EXOSC3, DUSP23, RALGDS, EQTN, ELAVL2, CELF5, NPIPB7, ROM1, APEX1, FER1L6,
UCHL1, GPSM2, ZNF414, JPT1, GHRL, DDX55, PLA2G6, SPATA20, PSMB2, MCTP2, ANXA2, ATP5F1E, CCDC112, ACSF3, NDUFB11, CFAP298, KLHL25

Decreased expression (90):
- BIRC3 (baculoviral IAP repeat containing 3)
- GSTT2B (glutathione S-transferase theta 2B)
- ZC3H11A (zinc finger CCCH-type containing 11A)
- ALDH1L1 (aldehyde dehydrogenase 1 family member L1)
- PRSS50 (serine protease 50)
- CARD6 (caspase recruitment domain family member 6)
- CMPK2 (cytidine/uridine monophosphate kinase 2)
- TMPRSS15 (transmembrane serine protease 15)
- MAGEA4 (MAGE family member A4)
- SOX30 (SRY-box transcription factor 30)
- LANCL3 (LanC like family member 3)
- FXYD2 (FXYD domain containing ion transport regulator 2)
- RBP2 (retinol binding protein 2)
- FIBCD1 (fibrinogen C domain containing 1)
- CCNB3 (cyclin B3)
- OXT (oxytocin/neurophysin I prepropeptide)
- NPIPA8 (nuclear pore complex interacting protein family member A8)
- CD300A (CD300a molecule)
- PIH1D2 (PIH1 domain containing 2)
- INSM1 (INSM transcriptional repressor 1)
- P2RX2 (purinergic receptor P2X 2)
- ITGA10 (integrin subunit alpha 10)
- DUSP29 (dual specificity phosphatase 29)
- COL17A1 (collagen type XVII alpha 1 chain)
- SQOR (sulfide quinone oxidoreductase)
- FAM131C (family with sequence similarity 131 member C)
- ALX1 (ALX homeobox 1)
- GLRB (glycine receptor beta)
- ISM2 (isthmin 2)
- NKX3-1 (NK3 homeobox 1)
- SLC2A7 (solute carrier family 2 member 7)
- BLOC1S3 (biogenesis of lysosomal organelles complex 1 subunit 3)
- SSPN (sarcospan)
- MSH4 (mutS homolog 4)
- PARP8 (poly(ADP-ribose) polymerase family member 8)
- RDH11 (retinol dehydrogenase 11)
- AOX1 (aldehyde oxidase 1)
- SLC45A1 (solute carrier family 45 member 1)
- DNAJC28 (DnaJ heat shock protein family (Hsp40) member C28)
- CCDC158 (coiled-coil domain containing 158)
- SMIM10 (small integral membrane protein 10)
- C17orf107 (chromosome 17 open reading frame 107)
- AGAP1 (ArfGAP with GTPase domain, ankyrin repeat and PH domain 1)
- SAMD8 (sterile alpha motif domain containing 8)
- SLC44A5 (solute carrier family 44 member 5)
- TRIL (TLR4 interactor with leucine rich repeats)
- METTL2A (methyltransferase 2A, tRNA N3-cytidine)
- REXO4 (RNA exonuclease 4)
- PIGM (phosphatidylinositol glycan anchor biosynthesis class M)
- PDLIM1 (PDZ and LIM domain 1)
- BMP7 (bone morphogenetic protein 7)
- FAM131B (family with sequence similarity 131 member B)
- ZNF865 (zinc finger protein 865)
- LARS1 (leucyl-tRNA synthetase 1)
- DDX60L (DExD/H-box 60 like)
- GVQW3 (GVQW motif containing 3)
- CHORDC1 (cysteine and histidine rich domain containing 1)
- PSMG2 (proteasome assembly chaperone 2)
- KHDRBS2 (KH RNA binding domain containing, signal transduction associated 2)
- C1QTNF12 (C1q and TNF related 12)
- CLEC2L (C-type lectin domain family 2 member L)
- MOCS3 (molybdenum cofactor synthesis 3)
- LSM14A (LSM14A mRNA processing body assembly factor)
- TRAPPC6B (trafficking protein particle complex subunit 6B)
- MRAP (melanocortin 2 receptor accessory protein)
- FSCN3 (fascin actin-bundling protein 3)
- B9D1 (B9 domain containing 1)
- KCNB1 (potassium voltage-gated channel subfamily B member 1)
- MYH3 (myosin heavy chain 3)
- FAM222A (family with sequence similarity 222 member A)
- GLYR1 (glyoxylate reductase 1 homolog)
- TNFRSF13C (TNF receptor superfamily member 13C)
- SASS6 (SAS-6 centriolar assembly protein)
- CPS1 (carbamoyl-phosphate synthase 1)
- SLC37A1 (solute carrier family 37 member 1)
- C16orf86 (chromosome 16 open reading frame 86)
- GABRE (gamma-aminobutyric acid type A receptor subunit epsilon)
- NUS1 (NUS1 dehydrodolichyl diphosphate synthase subunit)
- XKR7 (XK related 7)
- VPS11 (VPS11 core subunit of CORVET and HOPS complexes)
- NUDT14 (nudix hydrolase 14)
- HLCS (holocarboxylase synthetase)
- MTFMT (mitochondrial methionyl-tRNA formyltransferase)
- TASOR (transcription activation suppressor)
- UGGT2 (UDP-glucose glycoprotein glucosyltransferase 2)
- SYT1 (synaptotagmin 1)
- NAALADL2 (N-acetylated alpha-linked acidic dipeptidase like 2)
- GCSH (glycine cleavage system protein H)
- TSPAN11 (tetraspanin 11)
- CCNL1 (cyclin L1)
